Gene set: AE-97-TS20_0.01uM
Species: Homo sapiens
Database: Harmonizome dataset NIBR DRUG-seq U2OS MoA Box Gene Expression Profiles
Description: Dose=0.01uM, Nicorandil, Natriuretic peptide receptor A agonist;Nitrate;Vasodilator;K(ATP) Channel Activators targeting NPR1 (Novartis, 47528)
Link: https://pubchem.ncbi.nlm.nih.gov/compound/47528
Set type: drug perturbation
Association: gene-drug perturbation associations by differential expression of gene following drug perturbation
Measurement: gene expression by RNA-seq

Increased expression (18):
- RPS29 (ribosomal protein S29)
- PQBP1 (polyglutamine binding protein 1)
- RPS16 (ribosomal protein S16)
- FAU (FAU ubiquitin like and ribosomal protein S30 fusion)
- RPL38 (ribosomal protein L38)
- RPL18A (ribosomal protein L18a)
- RPL37A (ribosomal protein L37a)
- NDUFA11 (NADH:ubiquinone oxidoreductase subunit A11)
- CAMKV (CaM kinase like vesicle associated)
- RPLP1 (ribosomal protein lateral stalk subunit P1)
- RPS14 (ribosomal protein S14)
- RPLP2 (ribosomal protein lateral stalk subunit P2)
- S100A2 (S100 calcium binding protein A2)
- UBC (ubiquitin C)
- SPNS3 (SPNS lysolipid transporter 3, sphingosine-1-phosphate (putative))
- RPL27 (ribosomal protein L27)
- RPL31 (ribosomal protein L31)
- C19orf33 (chromosome 19 open reading frame 33)

Decreased expression (4):
- PKM (pyruvate kinase M1/2)
- PPP1CA (protein phosphatase 1 catalytic subunit alpha)
- MARCKSL1 (MARCKS like 1)
- ZNF580 (zinc finger protein 580)
